Gene set: CPC007 HT29 24H-BRD-A58924247-10.0
Species: Homo sapiens
Database: Enrichr library LINCS L1000 Chem Pert
Set type: genes differentially expressed after treatment with a drug or compound
Resource: https://clue.io/

Up-regulated or higher (154):
A2M, A4GALT, AASS, ABHD17B, ACSBG1, ACTG1, ADH5, ADIPOR2, AHSG, AKAP13, AKIRIN2-AS1, AKR1A1, AKR1C2, ANKRD12, AP1M2, APEH, APOE, ARHGAP19, ARHGAP22, ARHGEF3, ARPC2, ASMTL, ATG3, ATG9A, ATN1,
ATP11B, ATP2C1, ATP6V1C1, BAP1, BBS4, BMP7, BTN3A3, C11ORF48, C5, CAPG, CAPN10, CAPZA2, CASC3, CAV2, CCDC106, CCHCR1, CCKAR, CCL17, CCL25, CCR9, CD81, CDC40, CDHR1, CEBPD, CENPI,
CFH, CGGBP1, CHCHD7, CLEC4M, CLN3, COL1A1, CORO2B, CORT, COTL1, CRBN, CREB1, CREB3L1, CRISP1, CTBP1, CTRB2, CYLD, DCAF10, DCAF6, DDX18, DERA, DEXI, DKFZP434A062, DKK3, DLEC1, DNAI2,
DNMT3L, DPY19L4, DR1, DST, DYNC1LI1, E2F2, EDEM3, EIF5B, ENDOU, EP300, EPN2, EPS8L1, ERAP1, ERGIC3, ERLIN1, ESR1, FAM53C, FDFT1, FZD1, GBX2, GCAT, GNA11, GNAI2, HADHA, HAUS5,
HDC, HEBP1, HERC6, HES1, HIC2, HIGD1B, HIGD2A, HLF, HLTF, HMX1, HNRNPH2, HTR5A, INPP5D, KBTBD2, KIF5C, KLF9, LHX2, LSM14A, LST1, LYRM1, MARS1, MBNL2, MELK, MPC2, MPIG6B,
NOL3, NOX4, NUP214, PHGDH, PKP3, PLS1, PMM2, PTK2B, RAC2, RASGRF1, RBMX, RENBP, RNF34, SH3BP5, SMC1A, SORBS3, SPACA9, SYNGR3, SZRD1, TIMP3, TLCD3A, TM9SF2, TMEM258, TRAPPC11, TTC23,
UBR7, VAV3, VWA7, ZKSCAN5

Down-regulated or lower (154):
AAK1, ABCC6, ABCD3, ACBD3, ACHE, ACOT7, ACTB, ACTR5, ADAM5, ADCY1, ADGRB3, ADGRE3, ADK, ADRB2, AKAP6, AKR1C1, ALAD, ALDH6A1, ANKLE2, AP3S2, ARFIP1, ARL1, ATP5PO, ATP6V0A1, ATP8B4,
AURKA, B4GALT4, BAD, BBLN, BCAR3, BCL6, BEND5, BMP1, C14orf93, CACNA1I, CAPN3, CAPNS1, CCL18, CCL22, CCR4, CD164, CD47, CD86, CDC14A, CDC25A, CDC27, CDKL5, CES3, CETP, CHERP,
CISD1, CLCNKB, CLDN11, CLEC5A, CLIC3, CMAHP, CNPY2, COL4A3, COL4A6, COX7A2, CPSF7, CSGALNACT2, CTDP1, CTTN, CUL9, CYFIP2, CYP1A1, DAXX, DEGS1, DPT, DRD3, DYNC1LI2, EID1, ELAVL1, ELAVL4,
EPHA4, EPM2A, ERAP1, ERP44, EVX1, EXOSC4, EZR, FADS3, FASTKD5, FBN1, FXYD7, GABPB1, GFI1B, GIPC1, GREM2, GRK3, HAVCR1, HMGCS1, HNRNPL, HROB, HSP90B1, HSPA1A, IFNA2, IFT81, IGF2R,
IGFALS, IKBKE, IL1R1, ILRUN, JMJD6, KCND2, KCNK15, KIFBP, KIR3DL1, LHFPL6, LHX1, LIMCH1, LINC00574, LRP3, MACF1, MAP1LC3B, MAPKBP1, MTCL1, NCK2, NR4A3, NRAS, NRSN2, NRTN, NUP133, OTUB1,
OXCT1, PCM1, PHC1, PIK3R4, PIP4K2B, PLCB3, POLG2, PRR16, PSMG1, REEP4, RPN1, RREB1, SATB1, SMYD3, SPAG7, STAT5B, SUGCT, TBC1D31, TGFBR2, TRAM2, TXNL4B, UFM1, YRDC, ZC2HC1C, ZNF783,
ZNF79, ZNHIT2, ZNHIT3, ZNHIT6
